Organism: Mus musculus
Source: Enrichr library RummaGEO DrugPerturbations 2025
Set type: genes differentially expressed after treatment with a drug or compound
Resource: https://rummageo.com/

Up-regulated or higher (690):
Abcb11, Abcc1, Abcc4, Abi3bp, Abtb3, Acot6, Adam11, Adam28, Adam30, Adamts14, Adamts1, Adi1, Adissp, Agap1, Agtrap, Ahnak, Ahnak2, Aif1l, Ak2, Akna, Akr1b1, Aloxe3, Alpk2, Ampd3, Anapc16,
Angptl2, Angptl4, Angptl6, Ankrd33b, Anp32b, Aoc2, Api5, Apoe, Aprt, Arfrp1, Arhgap10, Arhgap22, Arhgap27, Arhgap33, Arl4a, Arl4c, Armcx3, Arnt2, Arpc5l, Arsa, Asb18, Ascc2, Astn2, Atg9b, Atp13a4,
Atp1b3, Atp2b1, Atp6ap1, Atp6ap2, Atp6v0a1, Atp6v0b, Atp6v0d1, Atp6v0e2, Atp6v1b2, Atp6v1c1, Atp6v1d, Atp6v1g1, Atp6v1h, B3glct, B4galt2, B4galt7, Bcas2, Bex2, Blnk, Bola1, Bri3bp, Btg4, C2cd2l, Ca13, Cachd1,
Cacnb3, Cacybp, Calm1, Camk1, Camk2d, Capg, Card14, Cbx2, Ccdc137, Ccdc146, Ccdc154, Ccdc186, Ccdc3, Ccdc59, Ccdc80, Ccdc93, Ccl22, Ccl5, Ccn4, Ccnh, Ccny, Cd226, Cd274, Cd40, Cd44,
Cd63, Cd68, Cd83, Cdc42se2, Cdca7, Cdk4, Cdt1, Cebpd, Cep43, Cep85, Cers6, Cfl2, Chchd10, Chchd4, Chi3l1, Chpf, Chst11, Chsy1, Cib3, Clcn5, Clcn7, Clec4d, Cln5, Cln6, Cln8,
Clstn1, Cmtm7, Cnbp, Cndp2, Cnih1, Cnnm1, Cnot9, Cnppd1, Cntf, Coa5, Cobl, Col3a1, Col4a2, Col5a2, Col6a2, Colec12, Commd6, Coprs, Coro6, Coro7, Cox6a2, Cpe, Cpeb2, Cpne2, Creb3l4,
Csdc2, Cst6, Cstb, Ctsa, Ctsb, Ctsd, Ctsz, Cul3, Cuta, Cyb5r1, Cyb5r2, Cyp46a1, Cystm1, Cytip, Dcdc2a, Dcun1d2, Ddit3, Ddit4l, Degs1, Dennd11, Denr, Hrh2, Dip2c, Dkc1, Dnajb14,
Dnajb6, Dnajb9, Dok7, Dpp7, Dpy19l3, Draxin, Dthd1, Dtx3, Dus2, Dusp18, Dusp7, Dut, E2f1, E2f3, Ecel1, Eea1, Eid1, Eid2, Eid3, Eif2b3, Eif2s2, Eif4e, Eif5a, Elmod3, Elp5,
Elp6, Ep400, Nbl1, Epb41l4a, Epdr1, Ercc6, Erlin1, Esrp1, Etf1, Ets1, Exosc3, Extl1, Fabp5, Fads3, Fahd1, Fam110b, Fam167a, Fam171a1, Fam171b, Fam241b, Fam50a, Fbxo15, Fgfr1, Fibin, Fjx1,
Fkbp10, Fkbp9, Flvcr2, Fnip2, Foxred2, Frg1, Frrs1, Fscn1, Fstl1, Fth1, FTL, Fuca2, Fuom, Gaa, Gab2, Galc, Galm, Galnt3, Gas1, Gata1, Gba1, Gde1, Gdf11, Gdf6, Gfpt1,
Ggct, Ggh, Gjc3, Gla, Glmp, Gls, Gm2a, Gmfb, Gmnn, Gna13, Gng4, Gns, Golt1b, Gon7, Got1, Gp9, Gpatch4, Gpnmb, Gpr137b, Gpr15lg, Gpr84, Gpx3, Gramd1b, Grb10, Grin3b,
Grn, Gsto1, Gtf2h1, Guca2b, Gusb, H13, H2ac25, H3c13, Hacd1, Hamp, Hax1, Hdx, Hexa, Hgsnat, Hhipl1, Hmga2, Hmox1, Hpf1, Hrk, Hscb, Hsd17b6, Hspb8, Htatip2, Htr2b, Htra2,
Huwe1, Ifi30, Igf2, Igf2bp2, Igfbp3, Ikbkg, Il23a, Il33, Imp4, Invs, Itga7, Bri3, Itpripl2, Jazf1, Jmy, Kazald1, Kcnq4, Kctd15, Klhl3, Klrg2, Krt24, Krtcap2, Lamtor1, Las1l, Lck,
Leo1, Leprotl1, Lgals3, Lgalsl, Lhfpl2, Limd2, Llph, Lonrf3, Lrrn4, Lrp8, Lrrc10b, Lrrfip2, Lsp1, Lyplal1, Lyrm1, Lyset, Lyst, Map1b, Mapda, Mapk6, Mapk7, Mcemp1, Mcoln1, Me2, Med28,
Mettl1, Mettl16, Mettl6, Mex3a, Mfhas1, Mfsd1, Mfsd11, Mgat4a, Mgat4b, Mien1, Mmp25, Mmp9, Mras, Mrgpre, Mrpl1, Mrps18b, Msantd3, Psap, Mtnr1b, Mtrr, Mvb12b, Myo5a, Naa50, Nabp2, Napa,
Napb, Ncapg2, Ndc80, Ndrg1, Ndrg4, Nenf, Neurl1a, Niban1, Nif3l1, Ninj1, Nme6, Nop56, Npc1, Npc2, Npffr2, Npy, Nrcam, Nrip2, Nrp2, Nucleolin, Nupr1, Nus1, Nyx, Odc1, Olfml3,
Or2d2, Osbpl2, Osbpl5, Osgin2, Otulin, P2rx4, Pa2g4, Pabpc1, Pacc1, Pak1ip1, Papola, Pappa, Pappa2, Pbdc1, Pcdh7, Pcolce, Pcolce2, Pdgfra, Pdrg1, Pdyn, Pelp1, Pemt, Perm1, Pf4, Pgap4,
Phactr2, Phox2a, Piezo1, Pigw, Pilra, Pkdrej, Pla2g12a, Pla2g4e, Plagl1, Plb1, Plekho1, Plxna1, Pmm1, Pnrc2, Podxl, Pogk, Poglut1, Polr3g, Ppa1, Ppfibp2, Pphln1, Ppif, Ppm1h, Ppp1r15a, Ppp1r3d,
Prdx5, Prg4, Prkrip1, Procr, Prom1, Prom2, Prr13, Prr5l, Prrg1, Prss36, Prss56, Psd4, Psmb3, Psmd1, Pstk, Ptafr, Ptpn14, Pum3, Pus3, Pwp2, Rab8b, Racgap1, Rad9a, Ramp3, Ranbp1,
Rap1b, Rap1gap2, Rap2a, Rap2b, Rasgrf2, Rbbp4, Rbm18, Rcan3, Rdh5, Recql4, Renbp, Rgs18, Rhov, Riok3, Rlim, Rmc1, Rnf11, Rnf122, Rpa1, Rpl18, Rpp14, Rpp25, Rragc, Rragd, Rtn4ip1,
Sack1f, Sall1, Sanbr, Scly, Scpep1, Sel1l3, Sema6a, Senp8, Septin11, Septin3, SERF1B, Set, Aig1, Sf3b4, Sfmbt1, Sfrp4, Sgpl1, Sh2d2a, Sh2d5, Sh2d6, Sh3bgrl2, Sh3pxd2a, Sirt2, Slc11a2, Slc12a2,
Slc18a1, Slc1a7, Slc20a1, Slc24a3, Slc25a19, Slc25a33, Slc25a4, Slc26a6, Slc27a1, Slc30a3, Slc35e4, Slc35f1, Slc35f2, Slc35f6, Slc38a7, Slc39a11, Slc39a14, Slc41a3, Slc43a3, Slc4a7, Slc50a1, Slc5a6, Slc66a1, Slc6a19, Slc6a8,
Slc7a11, Slc7a2, Lat2, Slc8b1, Slc9a5, Slco1c1, Smco4, Smim8, Snap29, Snu13, Snx30, Snx33, Sox4, Spag5, Speg, Sphk1, Sphk2, Spire1, Spns1, Spring1, Sqstm1, Src, Srprb, Srxn1, Ss18l2,
Ssbp3, Sstr5, St6galnac4, Stau2, Steap1, Stmn1, Stx3, Stx8, Suco, Sugt1, Sulf1, Sybu, Syt7, Taldo1, Tardbp, Tbc1d9, Tbx10, Tceal9, Tdg, Tdo2, Tdrp, Tecpr1, Tenm4, Tex10, Tff3,
Tfrc, Them4, Thyn1, Timm10, Timm50, Tma16, Tmc7, Tmcc1, Tmem114, Tmem120b, Tmem140, Tmem144, Tmem177, Tmem181a, Tmem185a, Tmem234, Tmem271rt, Tmem40, Tmem60, Tmem74, Tmem97, Tmem98, Tmx2, Tnfrsf21, Tnfsf18,
Tollip, Tom1, Tomm20, Tomm5, Tprkb, Traf1, Triap1, Trmt10c, Trmt6, Trnt1, Trp53inp2, Tsg101, Tspan3, Tspan7, Tssk4, Ttc13, Ttll11, Txn2, Txndc9, Txnrd3, U2af1, Uap1l1, Ubap1, Uchl3, Ugcg,
Uhmk1, Uhrf1, Ung, Vdac2, Vegfb, Vopp1, Vps26a, Vps29, Vps37b, Vps4b, Vti1b, Wars1, Washc5, Wdr25, Wdr81, Wfdc12, Wfdc2, Wfs1, Wls, Wnt5a, Wwtr1, Xkr9, Ybx3, Ykt6, Ypel5,
Zc3h8, Zcrb1, Zdhhc24, Zfand2a, Zfp385b, Zfp428, Zfp462, Zfp697, Zfyve27, Zfyve9, Zmynd12, Zmynd19, ZNF566, Zswim8, Zyg11b

Down-regulated or lower (925):
2900026A02Rik Abcc3 Abcg5 Abcg8 Abhd2 Abl1 Ablim1 Ablim3 Abtb1 Acaa2 Acaca Acadvl Acbd5 Acin1 Ackr3 Acmsd Acot12 Acsm1 Acsm5 Acss2 Actn1 Actn4 Acy3 Adamts6 Adamtsl4
Adar Adarb1 Adcy1 Adhfe1 Adora2b Adrb2 Adss1 Afm Agl Agxt2 Ahr Ahsg Alb Aldh4a1 Aldob Aldoc Als2 Ambp Amdhd1 Amot Amotl2 Anapc2 Ang Angptl8 Ank3
Ankrd40 Anks4b Aox1 Ap4m1 Apba3 Apbb1 Apbb3 Apcs Apeh Apoa4 Apoa5 Apobec1 Apof Aqp11 Aqp8 Arfgap2 Arhgap18 Arhgap23 Arhgap29 Arhgap36 Arhgef10l Arhgef12 Arhgef16 Arhgef18 Arhgef19
Arhgef26 Arid5a Arl5a Arvcf Asap3 Asgr2 Aspa Aspg Atat1 Tat Atg13 Atg2a Atp9a Atpaf1 Avpr1a B4gat1 Baat Bach2 Bag6 Baiap2 Baiap2l1 Baz2b Bcam Bcar1 Bcl2l14 Bcl3
Bcl9 Bcl9l Bco1 Bcr Bdh1 Bin1 Bltp3a Bmal2 Bmp4 Bmper Bmpr2 Bnip3 Bnip3l Brip1 Bsg Btd Btg2 C1rl C2cd2 Cabin1 Calcoco1 Camk2b Camk2n1 Camsap3 Capn12
Capn5 Card10 Caskin2 Cblc Cbr1 Cbs Cbx7 Cbx8 Ccdc120 Ccdc71l Ccdc88c Ccdc9b Ccn2 Ccn5 Ccnd3 Ccng2 Ccni Cd2ap Cd81 Cd9 Cda Cdadc1 Cdc42ep1 Cdc42ep4 Cdo1
Cemip2 Cep170 Cep85l Cerkl Cfap20dc Chdh Chmp4c Chrd Chrm1 Chrm3 Chrna4 Chst8 Cic Cideb Cilk1 Cited2 Clcn2 Cldn1 Cldn14 Cldn2 Cldn23 Cldn3 Cldn4 Clmn Cmbl
Cnot12 Cnst Cog1 Col12a1 Col15a1 Col27a1 Comt Cope Coq8a Coq8b Cox20 Coxfa4l2 Cpeb3 Cped1 Cpn2 Cpt1a Cpt2 Crbn Crct1 Creb3 Creb3l2 Creb5 Crip2 Crot Csad
Csnk2b Csrp2 Ctdsp2 Ctnnal1 Ctps2 Ctse Cxxc5 Cyb5r3 Cyp26a1 Cyp26c1 Cys1 D5Ertd579e Dab1 Dalrd3 Dapk2 Daxx Dcaf17 Dcaf6 Dcaf8 Dct Ddb2 Ddc Ddx11 Depp1 Deptor
Dexi Dglucy Dhcr7 Dhrs1 Dhrs7 Dhrs9 Dhx58 Dio1 Dio3 Dixdc1 Dlc1 Dnajb1 Dnase1l3 Dnase2b Dock6 Dop1a Dppa3 Drc1 Dsc2 Dsg2 Dspp Dtx3l Dusp10 Dusp16 Dusp8
Dync2h1 Dyrk1b Ech1 Echdc2 Echdc3 Eef2 Eepd1 Efna3 Egfr Egln3 Egr1 Ehhadh Eif2ak3 Eif4b Eif4e3 Elmo3 Elovl2 Endod1 Endog Entpd5 Eogt Epas1 Hlf Epb41l1 Epb41l2 Epha1
Ephx1 Ephx2 Eppk1 Eps8l2 Erbb3 Errfi1 Esrra Etfbkmt Ethe1 Etnk2 Exoc4 F10 F2rl1 F7 Faah Fabp4 Fah Fam107b Fam114a1 Fam124a Fam131c Fam13a Fam162a Fam168a Fam187b
Fam20a Fam3a Farp1 Fas Fat3 Fbp1 Fbrs Fcgrt Fchsd1 Fcsk Fech Fem1a Fermt2 Fez2 Ffar4 Fga Fgf1 Fgf21 Fgfr4 Fhl2 Fhl3 Fhod3 Fitm1 Fkbp15 Fkbp8
Flii Fmo5 Fos Foxa3 Frmd8 Frmpd3 Fst Ftcd Fxyd1 Fyb2 Fyco1 Fzr1 G6pc1 Galk1 Gapdh Gas2 Gbf1 Gcnt2 Rgs16 Ggt6 Gjb1 Gjb2 Gjb4 Glod5 Gls2
Glul Glyctk Golt1a Gpam Gpatch1 Gprc5c Gprin3 Gpt2 Gpx1 Gramd1c Grb14 Grb7 Grhpr Grin2b Gsdmd Gss Gtf3c2 Gys2 H2az2 H6pd Hacl1 Hcn4 Hdac11 Hdac6 Hdlbp
Heatr6 Heca Helz Herc3 Hes6 Hfe Hgd Hhex Hip1r Hjurp Hjv Hmgcl Hmgcs1 Hmgcs2 Hnf1b Hnf4a Hopx Hormad2 Hp Hpgd Hpn Hr Hs3st6 Hsd17b13 Hsf5
Hspa4l Hspb6 Ibtk Idh1 Iffo2 Ifih1 Ifngr1 Ifnk Igf1 Igfbp1 Igsf1 Igsf5 Il17rb Ilk Inhbc Inhbe Insig2 Irak2 Irf2bp1 Irf5 Irf6 Irf7 Irx2 Itgb5 Itpr1
Ivl Jade2 Jmjd4 Jmjd7 Jup Kank2 Kat2b Kcnk5 Kctd3 Kdm3a Kdm4b Keap1 Khk KIAA0040 KIAA1217 Kif13b Kif5c Kifc3 Klc4 Klf7 Klhdc7a Klhl25 Kmt5c Kptn Krabd3
Krt17 Krt20 Krt5 Krt8 Kyat1 Kynu Lcmt1 Ldlrap1 Leap2 Lect2 Lepr Lima1 Lin7a Lipc Lman2l Lmcd1 Lnx1 Lnx2 Lpin2 Lrg1 Lrp1 Lrrc15 Lrrc28 Lrrc3 Lrtm1
Lsr Ltb4r1 Ly6d Lynx1 Lyve1 Mab21l3 Maged1 Magi3 Mal2 Man2c1 Map2k4 Map3k11 Map3k13 Map3k20 Map3k4 Map3k5 Gck Map7 Mapre3 Mars1 Masp1 Mat1a Mettl27 Mgll Mgrn1
Mgst3 Mical2 Mims2 Mindy1 Mkrn2os Mlxipl Mlycd Mmp24 Mob3b Mocos Mocs1 Mocs3 Morc4 Mov10 Mpg Mpp4 Mrap Mroh2a Mrtfa Mrtfb Mtcl1 Mtss1 Mttp Mturn Mxd4
Myadm Mybl1 Myl12b Mylk Myo15b Myo1e Myo5b Myom1 Myom3 Myrf Nab1 Nab2 Nadk2 Nags Napepld Naprt Nbas Ncoa1 Ncoa2 Ncor2 Ndrg2 Necab3 Nectin1 Nedd9 Nek8
Nes Net1 Nfatc1 Nfia Nfic Nfyb Ngef Nherf1 Nipal3 Nisch Nlgn2 Nme3 Nostrin Npr2 Nr0b2 Nr1d2 Nr1h2 Nr1i2 Nrbp2 Hrg Nrg4 Nrn1 Nrp1 Nt5c2 Nt5e
Nudt13 Numa1 Numbl Nxph4 Oaf Oga Ogfr Olfml2b Oplah Orai3 Osbpl8 Ovol3 P2rx5 P4ha2 Pacsin3 Pafah1b3 Palld Palmd Papss2 Parp10 Parp14 pc Pcbd1 Pck2 Pcnt
Pcyt2 Pdcd4 Pde9a Pdilt Pdk1 Pdk2 Pdlim5 Pdlim7 Peli3 Per1 Per2 Pex11g Pfkl Pfkm Pfkp Pgk1 Pgm1 Phf21a Phf3 Phka2 Phlda1 Phldb2 Pigo Pigq Pik3ap1
Pik3c2b Pik3r1 Pink1 Pitpnm1 Pkhd1 Pklr Pkp4 Plac1 Plcb3 Plce1 Pld2 Plekha7 Plekhb1 Plekhg2 Plekhg3 Plekhg5 Plekhg6 Plet1 Plin5 Plpbp Pls3 Pmvk Pnpla6 Polr1c Pop4
Pou6f1 Ppl Ppp1r13b Ppp1r13l Ppp1r3c Ppp1r3g Ppp1r42 Ppp4r4 Prelp Prim2 Prkag3 Proc Proser2 Prox1 Prrc1 Prrt1b Prss22 Prss8 Prxl2c Psd3 Pter Ptgds Ptges Ptk2b Ptms
Ptov1 Ptpn21 Ptpra Ptpre Ptprf Pxmp4 Pxn Tns1 Pygl Pyroxd2 Qprt R3hdml Rab3d Rab4a Rad51b Rap1gap Rapgef2 Rapgef4 Rbm10 Rbm47 Reep6 Rela Rffl Rgl3 Rhbg
Rhob Rhobtb1 Rhoc Rhot2 Rhpn2 Rigi Rilp Rassf4 Ripk4 Rnase4 Rnf135 Rnf186 Rnf39 Rnf43 Rnpep Robo1 Rock2 Rorc Rras Rtkn Rtn4rl1 Rtp3 S100a16 S100g S100pbp
Saa4 Sack1a Sds Scara5 Scn1b Scrn3 Sdc1 Sdr42e1 Sec16a Sec16b Sema4g Septin5 Septin6 Serpina10 Serpina12 Serpina7 Serpind1 Serpine1 Serpinf2 Sf3b1 Sgsm2 Sh2d4a Sh3bp5l Sh3d19 Shisa4
Shld2 Shmt2 Shroom1 Shroom3 Sigirr Sipa1l1 Slc10a2 Slc13a5 Slc16a3 Slc16a5 Slc16a7 Slc17a1 Slc17a3 Slc17a4 Slc22a15 Slc22a7 Slc25a10 Slc25a21 Slc25a30 Slc25a42 Slc25a45 Slc25a47 Slc2a2 Slc2a9 Slc30a10
Slc34a2 Slc35d1 Slc37a4 Slc38a4 Slc44a3 Smap2 Smarca2 Smlr1 Smoc1 Smox Smpd3 Snap47 Sntb1 Socs2 Sorbs2 Sorcs2 Sord Sowahb Sox6 Spats2l Spint2 Spmip2 Spon2 Spsb4 Sqor
Srd5a2 Add1 Srf Srp72 Srrt St3gal1 St3gal2 St6gal1 Stab2 Stat1 Stk25 Stk38l Stom Ston2 Sult1a1 Sult1b1 Susd4 Synj2 Synpo Syt12 Tac1 Tacc2 Taok2 Tbc1d1 Tcaf1
Tcea3 Tcf24 Tcf7l2 Tcim Tcp11l2 Tead3 Tead4 Tfeb Tgm1 Tgm2 Thbs1 Thoc5 Thrsp Thsd1 Tinagl1 Tjp3 Tkfc Tlr5 Tm6sf2 Tmco4 Tmco6 Tmed1 Tmed5 Tmem125 Tmem176a
Tmem176b Tmem51 Tmem53 Tmem63a Tmem71 Tmem86b Tnfaip6 Tnfrsf9 Tns2 Tns3 Tor4a Tpi1 Tpm2 Traf4 Traf5 Trafd1 Trappc12 Trex1 Trib1 Trim2 Trim41 Trim65 Trim7 Trp53bp1 Tsc22d1
Tsc22d2 Tsc22d4 Tspan12 Tspan8 Ttc19 Ttc23 Tuba8 Tubb2a Tuft1 Uba7 Ubald1 Ubald2 Ubd Ube2u Ube3d Ulk1 Unc119b Unc5b Urad Urgcp Uroc1 Usp4 Usp49 Usp9x Uvssa
Vps13d Vwce Wasf1 Wdr1 Wdr45 Wdr6 Wdr72 Wwc1 Xkr4 Xylb Ypel1 Ypel3 Zbtb16 Zbtb4 Zc3h4 Zcchc24 Zer1 Zfp467 Zfp687 Zhx3 Zswim4 Zyx Zzef1

Gene list: GSE157050,GSE157051 2 V 3 METFORMIN MOUSE
Study: GSE157050, GSE157051
